Gene set: CPC001 VCAP 24H-sarmentogenin-10.0
Species: Homo sapiens
Database: Enrichr library LINCS L1000 Chem Pert
Set type: genes differentially expressed after treatment with a drug or compound
Resource: https://clue.io/

Up-regulated or higher (82):
- XK (X-linked Kx blood group antigen, Kell and VPS13A binding protein)
- CILP (cartilage intermediate layer protein)
- WASHC3 (WASH complex subunit 3)
- AIRIM (AFG2 interacting ribosome maturation factor)
- HTR3A (5-hydroxytryptamine receptor 3A)
- ATP5F1D (ATP synthase F1 subunit delta)
- FOXF1 (forkhead box F1)
- B9D2 (B9 domain containing 2)
- AKT1 (AKT serine/threonine kinase 1)
- APOO (apolipoprotein O)
- EPS15 (epidermal growth factor receptor pathway substrate 15)
- AASS (aminoadipate-semialdehyde synthase)
- HTR2C (5-hydroxytryptamine receptor 2C)
- KLHL21 (kelch like family member 21)
- ARL4D (ARF like GTPase 4D)
- POU3F1 (POU class 3 homeobox 1)
- RACGAP1 (Rac GTPase activating protein 1)
- ALDH1L1 (aldehyde dehydrogenase 1 family member L1)
- AOAH (acyloxyacyl hydrolase)
- ZNF10 (zinc finger protein 10)
- TCF12 (transcription factor 12)
- PRCP (prolylcarboxypeptidase)
- NR3C1 (nuclear receptor subfamily 3 group C member 1)
- PNMA2 (PNMA family member 2)
- CALU (calumenin)
- ALG8 (ALG8 alpha-1,3-glucosyltransferase)
- H2BC11 (H2B clustered histone 11)
- AKIRIN2-AS1
- PTMA (prothymosin alpha)
- CHMP6 (charged multivesicular body protein 6)
- HFE (homeostatic iron regulator)
- EIF5A (eukaryotic translation initiation factor 5A)
- DDX28 (DEAD-box helicase 28)
- PTPRF (protein tyrosine phosphatase receptor type F)
- CACNB2 (calcium voltage-gated channel auxiliary subunit beta 2)
- AP3S2 (adaptor related protein complex 3 subunit sigma 2)
- ATXN2L (ataxin 2 like)
- GATA1 (GATA binding protein 1)
- HBB (hemoglobin subunit beta)
- ITM2B (integral membrane protein 2B)
- NPY (neuropeptide Y)
- GOLGA1 (golgin A1)
- IGHM (immunoglobulin heavy constant mu)
- SOX11 (SRY-box transcription factor 11)
- HAVCR1 (hepatitis A virus cellular receptor 1)
- IQGAP1 (IQ motif containing GTPase activating protein 1)
- SPAG7 (sperm associated antigen 7)
- PPIL2 (peptidylprolyl isomerase like 2)
- C11orf71 (chromosome 11 open reading frame 71)
- ASIC2 (acid sensing ion channel subunit 2)
- BTBD3 (BTB domain containing 3)
- CLCNKB (chloride voltage-gated channel Kb)
- APOE (apolipoprotein E)
- CDKN2D (cyclin dependent kinase inhibitor 2D)
- CNTNAP2 (contactin associated protein 2)
- ARHGAP33 (Rho GTPase activating protein 33)
- ATP5MJ (ATP synthase membrane subunit j)
- GAS8-AS1 (GAS8 antisense RNA 1)
- CTRL (chymotrypsin like)
- ITPR1 (inositol 1,4,5-trisphosphate receptor type 1)
- SGCB (sarcoglycan beta)
- ADAMTS7 (ADAM metallopeptidase with thrombospondin type 1 motif 7)
- CA4 (carbonic anhydrase 4)
- CCDC81 (coiled-coil domain containing 81)
- AGL (amylo-alpha-1,6-glucosidase and 4-alpha-glucanotransferase)
- BTD (biotinidase)
- AVP (arginine vasopressin)
- CCDC59 (coiled-coil domain containing 59)
- CEP72 (centrosomal protein 72)
- ARHGAP32 (Rho GTPase activating protein 32)
- CSK (C-terminal Src kinase)
- PTGDR (prostaglandin D2 receptor)
- ASB4 (ankyrin repeat and SOCS box containing 4)
- HDAC6 (histone deacetylase 6)
- EDEM3 (ER degradation enhancing alpha-mannosidase like protein 3)
- CAPN10 (calpain 10)
- DCAF11 (DDB1 and CUL4 associated factor 11)
- CAV2 (caveolin 2)
- RHOV (ras homolog family member V)
- FGA (fibrinogen alpha chain)
- LMO4 (LIM domain only 4)
- ATP2B1 (ATPase plasma membrane Ca2+ transporting 1)

Down-regulated or lower (61):
- CYP2W1 (cytochrome P450 family 2 subfamily W member 1)
- APOE (apolipoprotein E)
- STXBP2 (syntaxin binding protein 2)
- KRT31 (keratin 31)
- ALDH18A1 (aldehyde dehydrogenase 18 family member A1)
- CPNE6 (copine 6)
- CDC42 (cell division cycle 42)
- CYB5B (cytochrome b5 type B)
- TENT4A (terminal nucleotidyltransferase 4A)
- RRP8 (ribosomal RNA processing 8)
- ILK (integrin linked kinase)
- CAMKK2 (calcium/calmodulin dependent protein kinase kinase 2)
- GPR161 (G protein-coupled receptor 161)
- SEC61A2 (SEC61 translocon subunit alpha 2)
- CETN3 (centrin 3)
- COPZ2 (coat protein complex I subunit zeta 2)
- SMNDC1 (survival motor neuron domain containing 1)
- COPB2 (coat protein complex I subunit beta 2)
- SNCA (synuclein alpha)
- LYRM1 (LYR motif containing 1)
- MSH6 (mutS homolog 6)
- TRAPPC6A (trafficking protein particle complex subunit 6A)
- IGF2BP2 (insulin like growth factor 2 mRNA binding protein 2)
- ABCD1 (ATP binding cassette subfamily D member 1)
- CALM3 (calmodulin 3)
- GRAMD1C (GRAM domain containing 1C)
- CDC25A (cell division cycle 25A)
- BDH1 (3-hydroxybutyrate dehydrogenase 1)
- EIF3G (eukaryotic translation initiation factor 3 subunit G)
- CBLB (Cbl proto-oncogene B)
- PGRMC1 (progesterone receptor membrane component 1)
- C6orf62 (chromosome 6 open reading frame 62)
- FKBP4 (FKBP prolyl isomerase 4)
- DHRS2 (dehydrogenase/reductase 2)
- ZNHIT3 (zinc finger HIT-type containing 3)
- ADGRE3 (adhesion G protein-coupled receptor E3)
- DICER1 (dicer 1, ribonuclease III)
- ZNF79 (zinc finger protein 79)
- DLK2 (delta like non-canonical Notch ligand 2)
- AURKA (aurora kinase A)
- OXCT1 (3-oxoacid CoA-transferase 1)
- GRN (granulin precursor)
- AGPAT2 (1-acylglycerol-3-phosphate O-acyltransferase 2)
- CYP2A13 (cytochrome P450 family 2 subfamily A member 13)
- NT5DC2 (5'-nucleotidase domain containing 2)
- ARHGAP25 (Rho GTPase activating protein 25)
- SNTB2 (syntrophin beta 2)
- SCARB1 (scavenger receptor class B member 1)
- PSMG1 (proteasome assembly chaperone 1)
- ADI1 (acireductone dioxygenase 1)
- IFT122 (intraflagellar transport 122)
- ASRGL1 (asparaginase and isoaspartyl peptidase 1)
- FBXO11 (F-box protein 11)
- ZNF787 (zinc finger protein 787)
- ADRB2 (adrenoceptor beta 2)
- VIPAS39 (VPS33B interacting protein, apical-basolateral polarity regulator, spe-39 homolog)
- RABGAP1 (RAB GTPase activating protein 1)
- EFCAB14 (EF-hand calcium binding domain 14)
- FIS1 (fission, mitochondrial 1)
- HMBS (hydroxymethylbilane synthase)
- DKC1 (dyskerin pseudouridine synthase 1)
